CCRL2 knockdown 96h PC3
Homo sapiens, Enrichr library L1000 Kinase and GPCR Perturbations

Set type: genes differentially expressed after knockdown, knockout, mutation or overexpression of the named gene
Resource: https://clue.io/

Up-regulated or higher (300):
ABL1, ACSBG1, ACTA2, ACTL8, ACVRL1, ADAM22, ADAM3A, ADAMTS1, ADK, ADO, AGGF1, AIRE, AKAP5, ALAS1, ALDOC, APBB2, APOC2, AQP7, ARHGAP6, ARTN, ASCL2, ATP2C2, ATRNL1, B3GALT2, B3GALT5,
B9D1, BCL2A1, BCORL1, BLNK, BMI1, BPNT1, BRMS1, BRSK2, BTG2, BTRC, C5AR2, CABP1, CABP2, CALCOCO1, CALY, CCAR2, CCDC7, CCDC87, CD58, CDH9, CDK17, CH25H, CHD2, CHD5, CHRNA1,
CHRNB4, CHTOP, CPLANE2, CSNK2A2, CSPG4, CTBP2, DAB1, DAGLA, DDN, DELEC1, DGKB, DLEU1, DLGAP2, DNALI1, DOC2B, DSCR4, ECM1, ELAC1, ELL, ELOA2, ENTREP2, EPB41L5, EPHA3, EVI5, EXOC6B,
FAIM, FAM135A, FARP2, FBP1, FBXO46, FBXW12, FCGR1A, FGFR2, FLJ11292, FLJ20712, FLJ42627, FOXF2, GABRA4, GAD2, GARRE1, GCKR, GDF11, GDNF, GFM1, GJB3, GLRA1, GON4L, GPR137, GPR63, GPR85,
GPX3, GRM5, H1-10, H2AC14, H2BC7, H3C12, HBP1, HCRTR2, HECW1, HES2, HMGB3P1, HNRNPA3P1, HOXA4, HOXA5, HPCAL4, HRC, HSBP1, HSF1, HYAL3, HYOU1, IFNA14, IFNA6, IFNGR2, IFT140, IL15RA,
IMP4, IMPG1, INHBE, INSIG1, IQCK, ITIH2, ITPK1, KCNJ4, KCNV1, KDM3A, KDM6B, KIF16B, KIF17, KIR2DL1, KIR2DL4, KLHL18, KLHL4, KLRA1P, KMT2A, KNL1, KRT32, LAMA3, LARP7, LGI1, LHCGR,
LINC00652, LINC01587, LMAN1L, LMAN2, LOC100130354, LOC100287387, LOC57399, LOC79999, LRRC31, LTN1, LUZP1, LYN, MAGEB4, MAGIX, MAP2K1, MAP2K5, MAPK9, MARF1, MASP1, MBTD1, MMP28, MRPL41, MSI1, MYF5, MYO1D,
MYO9B, MYOZ3, NAA80, NAG18, NAT8B, NCDN, NDUFAF5, NEFL, NENF, NEURL1, NPY4R, NPY6RP, NR0B2, NR5A1, ONECUT1, OR2C1, OR2H2, OR7E19P, P2RX5, P2RY4, PATJ, PAWR, PBXIP1, PCCA, PCDH11X,
PCDHA6, PCDHGB6, PCK2, PDCD4, PDE12, PDE6A, PDHA1, PDP1, PGM3, PIAS1, PLA2R1, PLCH1, PNP, PPARA, PPM1F, PPP4R4, PRDM10, PRDM12, PRG3, PRKCQ, PRR15L, PSD3, PSORS1C1, PTGDR2, PTPRC,
RAB40A, RAB40AL, RAB9BP1, RAD21L1, RALGPS2, RAP1GAP, RBMXL2, RFPL3, RFX2, ROBO3, ROGDI, RPL3, S1PR5, SAYSD1, SCAMP5, SCN11A, SERPINA3, SERTAD2, SHMT1, SLC6A5, SLC9A3, SMG7-AS1, SOX12, SP3P, SPACA1,
SPAG11A, SPATA1, SPATA31F2P, SPICE1, SPOCK3, STK17A, STK25, STX8, SUGP1, SWAP70, TAS2R4, TAS2R7, TCEAL2, TDRD12, TEAD4, TEK, TEP1, TEX15, TIGD6, TMEM144, TMEM151B, TMEM158, TNXB, TOX4, TPRKB,
TRADD, TRAF6, TRIM10, TRIM13, TRIM31, TRIM46, TRPM1, TTTY2, UBE2J1, USP7, VAMP1, VHL, VIL1, VPS13A, VTN, WDR25, WFDC8, WWC1, ZBTB20, ZC3H7B, ZIC4, ZNF355P, ZNF44, ZNF446, ZXDB

Down-regulated or lower (300):
IGF2R, ESPN, PRDM16, STMN4, MAPK1IP1L, SP2, FSHR, PTAFR, PLA2G3, PTH1R, QSER1, KCNQ3, RHO, IFT88, CNOT9, RUNX2, IL37, BORCS6, NPR2, CD8B, COPB2, KCNC2, PCYT1A, RNF126P1, UBXN6,
KIDINS220, RBM14, SLC7A10, MFN1, METTL18, ERGIC3, UQCRC1, ANGEL2, RSF1, ARL4D, BTBD3, CDSN, RPS27, OR2J2, ZNHIT6, ITGB3, ZBTB48, LRP4, ABCE1, ZNF271P, TATDN2, KEL, ERO1B, PLAC4, MYOG,
LHX5, PHF2, MAP7D3, PLOD1, EFCAB14, MFAP3, TNR, TIMELESS, MAGEC3, PSORS1C2, DNAJC11, RPA3, TNPO2, TFAP4, KRTAP1-3, TIMM9, SIN3B, ZFYVE16, FBRS, KIR3DX1, METTL17, NXT2, SNCB, DNAJB12, TLK2,
CEMIP2, TTC27, ZNF408, GRIP2, TAF15, BCAT1, LAG3, RBM26, PRR16, SLC39A9, DNM2, TYW1, TYRO3, AVPR1A, TCL6, XPA, KDSR, ZNF282, B4GALT4, WWOX, SH3GL1, RASA3, TTC13, ALLC, ETV7,
SCUBE3, TIMM8A, MYD88, SPAST, ZNF264, SACM1L, IPO9, CALU, SNX17, ADPRH, MTMR8, WDR44, SCAMP4, DKKL1, CST8, TNS2, SEC61A1, PIGO, SLC7A8, TEDAR, COPG1, PIP4K2B, UBR7, CCNB2, ATP12A,
C2CD5, PARP2, SLC9D1, JADE1, MLL4, OR3A3, SLC33A1, GMNN, TLE1, PICK1, ADCK2, TBX6, POLR2K, PADI1, DRC11, RPL17, HPSE, WWC2, ARHGAP28, SNRPD1, RPLP0, PSMA7, LOC284244, ST8SIA2, UBE2A,
FAAH, DNASE1L2, SIGMAR1, RNF10, LMTK2, GADD45G, AZIN1, ZBTB7C, ZBTB24, ARMCX4, GSTT4, PROS1, PAPOLG, ARAF, ASCC3, SLC41A3, UTP20, FNDC3A, CXCL11, GRM1, CHRNA2, DRICH1, SPX, GFRA3, GUCY2D,
KRT85, OCRL, ZNF197, TENM4, CYP1A1, ECD, MCOLN3, ENTPD7, ARFRP1, LRRC41, MON2, MSH6, SRSF2, ART4, RRS1, XPNPEP1, SERBP1, HPSE2, PRAME, MAK16, MAPK8IP2, RERE, ALG8, GPATCH4, USP24,
NRF1, GPR50, PPP2R3C, TMEM80, LRP5L, PRSS1, PDCD1, FLRT1, CTNS, LYRM1, CPA2, MTHFD1, PLA2G15, RNF8, ERICH1, FHL3, CD300C, PIN1, LOC730227, SIRPB1, PIDD1, AMH, FANCC, PHGDH, CD93,
ARL1, FOXL1, ARIH2, SLC25A17, AGFG2, KRT35, GPR45, NOP16, TRRAP, PRORP, INSL6, HS3ST3B1, IL12A, TRAV8-3, CDC14B, AMELY, DHX57, ZCWPW1, ZMYND11, LBR, TSPY1, SREBF2, ALOX12B, ATF7, FGF17,
MAGEA10, PCBD1, PLA2G6, NOL4, PFKFB4, PRPF39, RPRM, NDST1, ANKRD7, CEP85, FZD8, SLC5A12, ABHD5, RXRB, PGRMC1, ARPIN, GCH1, CLTC, GDAP2, RAPGEF1, FTL, GRWD1, FASLG, VSX1, PROP1,
ENTPD2, SCARA3, CCDC9, PBRM1, CD160, UBOX5, SSTR1, PIK3C3, CUL2, AP5S1, MCM3, PAICS, CES1P1, HACD3, TNP1, CD40LG, SCGB1D1, OPA1, SCML2, PRM2, ZNF236, ATP13A1, ZZZ3, HRK, SYNJ1
